Organism: Homo sapiens
Source: ChEA3 benchmark signatures
Content: genes that go up after a single transcription factor is knocked out, knocked down or overexpressed (GEO study)

Genes (194):
KRTCAP2, RCN3, HEXB, UNC5B, ETS2, GAPDH, RPL37, MICAL2, MAPK6, MYL9, P4HB, RAMP1, OTULINL, MME, PXK, MMP2, CYB5R3, RPS27, CD59, PLIN2, RPL32, NIBAN1, SST, RPS14, SCGB1D1,
CRTAP, ALDOA, S100A11, MT-ND2, PFN1, HIF1A, TXN, ASAH1, PDE4B, FHL2, RPLP2, CTSL, RPS19, PLK2, ADD3, COL5A1, TIMP3, WNT5A, RPL18A, ACTA2, PLAT, P4HA1, THY1, RPS27A, ITM2B,
RPL38, CSRP1, PLPP3, LRPAP1, TGM2, COL5A2, RPL28, SLC1A5, P4HA2, LIMS1, COL15A1, ALDH1L2, PRKAR1A, SIK2, MYADM, HSPB6, CCPG1, S100A9, SH3PXD2A, RPL27, PPEF2, SVIL, MT-ND4, RPS10, SH3PXD2B,
CD248, EIF3C, HLA-B, VEGFA, NOMO2, SQSTM1, RPS18, IGF2R, SULF2, TWIST2, ADAMTS2, MT2A, LDLR, MTND2P28, CTSK, RNF24, MT-CO3, MMP14, NT5E, MASP1, CD164, RPL37A, ITGA5, ADRA2C, RPS28,
RRBP1, VKORC1, MORF4L2, SERPINH1, STC1, GDF15, SHC1, GARS1, TSKU, STT3A, MT-ND4L, ANTXR1, PLOD1, IL1R1, CREB3L2, CTSA, C1QTNF6, PLBD2, FTL, GLMP, COL1A1, MTSS2, RPS11, CHST2, MT-CYB,
CD63, PPDPF, SH3D19, IFITM3, FXYD5, IGFBP4, LDHA, EEF2, RPL19, SPATS2L, CUL4B, BNIP3L, CRISPLD2, MBNL2, COL4A1, RHOB, NBL1, PHLDA1, HDLBP, RPL31, RPL30, CDKN1A, RPS6, PPIB, RPN1,
CHPF, FNDC3A, RPS8, FTH1, PPP1CB, LY6E, CD276, RPL7, CUX1, MYO10, SERF2, COL3A1, TNS1, CKAP4, FKBP10, IGFBP3, MFAP4, CD81, SPTBN1, MT-ND3, PLCG2, IFITM2, RPS17, PPP2R1B, MT-ND6,
ENG, RTN4, COLGALT1, TFPI, PDGFRB, TENT5A, PWWP3B, GBA1, ALDH1A2, CTSD, CLMP, MT-ATP6, MTRNR2L8, RPL41, CALD1, FOXO1, LAMP1, PRXL2A, MT-ND1

Experiment: PGR SIRNA HESC HUMAN GSE94036 RNASEQ UP
